Organism: Homo sapiens
Source: Enrichr library L1000 Kinase and GPCR Perturbations
Set type: genes differentially expressed after knockdown, knockout, mutation or overexpression of the named gene
Resource: https://clue.io/

Up-regulated or higher (300):
CD70, MFSD6, ISYNA1, B4GALT2, FOXD3, MEG3, ANO2, ETFDH, CNKSR2, SLC22A11, ZNF749, OSGIN2, GPER1, CABP5, CRYBA1, RPL35A, NHERF2, ITIH3, EPHA5, FLJ11292, CHRNB4, SH3GLB1, ZNF355P, PRO2012, LOC100272216,
CTAGE11P, DBT, FBXO42, CSF3R, ITGB4, ZNF205-AS1, ZFR2, CCNT1, KCNK13, GRK4, FOXF1, NACAD, PCDHB17P, SLC66A3, MAPRE2, RBMXL2, ZNF287, RFX3, METTL22, ATG12, SDS, CDHR2, TIAM2, RPS3A, GNB1L,
SUPT5H, CPN1, OPN1SW, NALF2, OR2B2, NUDT7, SEMA3F, NFRKB, PNRC1, ZNF277, NR1H2, UBTD1, ZNF493, ALK, CFAP70, ATP10A, FN3K, SP2, ZNF695, ESM1, GAD2, ZNF839, LOC100287483, SPIDR, ADCY10,
ZFHX2, NPEPL1, ANKRD36BP2, RAP2B, MEN1, IQSEC3, FAM174B, BTBD8, NR2C2, PTTG2, BTG4, ELOA2, EXOC7, TBC1D8B, CYSLTR1, CNTN5, MAP3K10, MZF1, CEACAM4, CDH8, KRTAP9-9, BCO1, GNL3LP1, SLC39A9, ADAMTS20,
CERK, TAS2R8, MMP27, USP10, NPHP1, GP6, OR7C2, ZC3H7B, WDTC1, IFNA2, RPS6KA2, RPL37, MTMR3, SLC38A10, TBC1D22B, AFAP1, RARB, ZNF821, FBXL18, LOC339290, F2RL2, ZHX3, KLHL4, HEATR6, ZNF221,
ADRA1A, NR2E1, ZNF549, SMAD5-AS1, C3orf36, PLPPR4, ZBTB33, TP63, NDST1, ZNF79, UEVLD, ZNF770, IFNA16, GABRB1, SYF2, RAB40AL, ZNF343, KIR2DL2, STARD8, ZNF552, GTF2B, KAZN, BPESC1, CFAP298, GADD45A,
MTAP, LINC00588, NCAM1, WDR45, ARHGAP1, RAB33A, ZNF674, CDIP1, CYLC1, SOS2, RRN3P1, CSPP1, ZNF446, CENPQ, DUSP21, VASH1, MTOR, VPS33A, TMED7, FOXE3, C22orf46P, FCGR1A, VIP, DCC, HS3ST3B1,
AVPR1B, COL8A1, TEX12, RIPK1, LINC01587, LOC441204, KIAA1614, CEND1, ADGRL4, GHR, BFAR, SMIM8, GABRR1, PDPR, GCM2, HIPK2, PDE6H, SLC30A5, MCM3AP, MED31, FRYL, DMP1, RFX1, KRT32, UBQLN3,
LIN37, PTGER3, ETAA1, GFM1, USP53, MGC4859, HYI, ZNF688, HS6ST1, SLC10A2, RPL27, ZNF132, CACNG3, MUSK, DNAJC17, CHRNB3, ZNF778, FAABTP, TBR1, TAS2R9, HTR2A, THYN1, CCNE2, TMEM143, NSA2,
ZNF780B, TAS2R16, SLC2A1, JCAD, MED22, TXNIP, TSHZ2, CHRNB2, GC, TRANK1, FAM186A, HDAC11, SPICE1, LOC100134713, SOX18, DBF4B, TAS2R7, CCDC121, SOX2, KCNJ13, LCOR, TEC, PSG11, RIMS2, SLC12A4,
ADM2, IREB2, DKFZP434C153, PTPRJ, APOLD1, SYN2, MYB, KCNA2, SERTAD2, OR7E87P, CCDC181, ULK1, MLNR, VPS9D1, LCT, SYT17, KHNYN, TAT, GON4L, DDIT3, DRICH1, GRIN2D, DOC2A, ZNF224, KLRG1,
CA5A, OR2F2, ASMTL-AS1, CSH2, NR1H4, PPP2R3A, CPD, PACS1, GPATCH4, MIEF1, TRIM23, TAL1, NTRK1, AGRP, THNSL1, MAU2, CLCA3P, WIPI1, AQP2, GUCY1A2, IFNA5, RTL8C, FRS2, ZNF80, CHKB

Down-regulated or lower (300):
AAAS, AARS1, AASS, ACTR5, ADAM19, ADPRM, AFG3L2, AKAP8, ALDH9A1, ALG6, ANAPC13, ANGEL2, ANP32A, API5, APPL2, ARF3, ARHGAP11A, ARID4B, ARMC6, ASAP1-IT1, ASTE1, ATAD3A, ATXN7L1, BACH2, BARX2,
BCAS4, BIRC2, BIRC5, BMS1, BRD4, BUB1, C14orf93, CALM1, CBR1, CCDC106, CCDC28B, CCL17, CD28, CDC25A, CDKN2B, CEMIP2, CFAP20, CHAF1A, CHRNE, CLASP1, CLCN5, CLN5, CLTC, CNPY2, COA1,
COPS7B, COX4I1, COX6B1, CPLX2, CRLF2, CSK, CSNK1G2, CSTF2, CTSV, CYP20A1, CYP24A1, CYP2B7P, DBH, DCAF15, DCK, DCTPP1, DSTN, EBP, EEF1AKMT2, EIF2B1, ELAC1, ERAL1, ESF1, ETV4, EXOG,
EXTL3, FABP2, FAF1, FANCC, FARSA, FBRS, FBXO22, FBXO40, FGF17, FHL3, FLNB, FOXM1, FTSJ1, GDF15, GINS3, GIT1, GLUD2, GPATCH8, GPI, GPRC5A, GRK3, GRTP1, GTF2A2, GTF3C2, HAUS5,
HEATR3, HERC3, HIRIP3, HJURP, HMGB3, HRH1, HSP90AA1, HUNK, IGLV6-57, IKZF4, IMMT, IMPDH1, INPP5B, INPP5E, IPO7, ITGAE, IZUMO4, KARS1, KCNC2, KDM1A, KDM4A, KIF1C, KIF4A, KPTN, KRT36,
LAS1L, LHX5, LMF1, LMNA, LOC100127972, LOC100294145, LOC254896, LOC646934, LRRC14, LRRC20, LRRFIP2, LTBP2, LYSET, MAPKAPK2, MCRS1, MCTS1, MDM4, MED4, METTL1, MIA, MIA2, MIS18A, MLEC, MLL4, MNAT1,
MRPL16, MRPS28, MRPS7, MRS2, MTA2, MYF5, MYL10, MYO10, MYOZ1, NAA16, NABP1, NAGLU, NCAPH, NDUFA3, NDUFA9, NDUFAF5, NDUFB11, NDUFV1, NEIL3, NHEJ1, NIN, NMRK2, NPAS1, NUP160, NUP205,
OAZ1, OGFOD2, OGG1, OPN3, ORC5, ORMDL2, OXA1L, PARP1, PARP11, PARVB, PCNX1, PDE11A, PDSS1, PFN1, PGK1, PHB2, PHOX2A, PIGC, PIK3C2G, PIK3CG, PKMYT1, PKN1, PLCG1, PLEK2, PLK1,
PNMA2, POLDIP2, POLQ, POP5, PPFIBP2, PPP2R5D, PRAF2, PRDX6, PRP4K, PSD4, PSMD1, PSME4, PUF60, RAC3, RAD54B, RAF1, RBP3, RECQL4, RFC1, RGS3, RIN1, RIPOR1, RMND5A, RMND5B, RNF141,
RNF8, RPL22, RPL8, RPS6KB2, RRAGC, RRM1, RRM2, RRP7A, SAYSD1, SCAPER, SCEL, SCN1B, SELENOW, SEMA4F, SEMA4G, SETD2, SF3B3, SFSWAP, SFT2D2, SLC35B1, SLC35F5, SLC4A7, SLC6A2, SMAD4, SMYD5,
SPHK2, SPP2, SPR, SRPK3, SRRT, SS18L2, STRN4, STXBP3, SUCLG1, TAF6, TBCD, TECR, TEX261, THADA, THOC1, THTPA, TIMM10, TLR6, TMEM109, TMEM126B, TMEM238L, TMEM80, TMEM97, TMEM9B, TNPO1,
TOE1, TOLLIP, TRAT1, TRDMT1, TRIM9, TSR2, TSR3, TUBG1, TUBG2, TXNRD1, UBE2M, UQCRC1, UXT, WAS, WDCP, WDR4, WDR76, YBX3, YLPM1, ZC3H7A, ZDHHC6, ZFP37, ZGPAT, ZNF3, ZNF574

Set: RIPK1 knockdown 96h A549
